Silenced gene: SLC25A23
Species: Homo sapiens
Database: CM4AI KOLF21J CRISPRi Gene Perturbation Atlas, Harmonizome

Up-regulated genes (221):
A3GALT2, ACER1, ADAD2, AGXT2, ALOX5AP, AP1M1, APOH, ART1, ASB12, ASCL2, ASCL5, ATOH8, ATP2B3, ATP6V1C1, BAAT, BARHL1, BCL2L15, BTBD19, BTG4, C13orf46, C22orf31, C2CD4B, C2orf78, CABCOCO1, CARS2,
CATIP, CATSPERZ, CCDC116, CCL15, CD244, CD300E, CD68, CD80, CD8A, CDK5R2, CDKN2A, CDKN2B, CELF4, CFAP276, CIITA, CLEC20A, COL13A1, COL20A1, COQ3, CXorf58, CYP2S1, CYP4A22, DDX47, DENND4A, DRC1,
DUSP9, EDN2, ELOVL3, ENTPD8, EPHB3, ERICH5, F7, FAM3C, FBXO47, FCRL4, FLCN, GABRD, GABRR1, GALNTL5, GALP, GARIN6, GIMAP4, GJC2, GJD2, GLT6D1, GLYAT, GOLGA6D, GPR83, GRHL3, GZMM,
H4C15, HEXB, HMGB4, HNF1A, HOXB7, HPGDS, HRCT1, HSPB6, HTR3C, ICAM1, IFIT1B, IFT38, IL17REL, IL22RA1, IZUMO2, JAK1, KATNB1, KLF4, KRT80, LANCL3, LCP1, LGALS3, LOC124900192, LOC124904411, LOX,
LRRC53, LTC4S, LURAP1L, LY6K, LYPD6, LYSMD1, MCCD1, MEIOSIN, MPO, MR1, MRPL24, MSMP, MUC16, MUC19, MYF6, MYLK2, MYO18B, NDP, NEGR1, NHP2, NMRK1, NOX1, NR2F1, NR5A1, NT5C1B,
OLFML1, OR2AT4, OR2D3, OR3A1, OR52N5, PATE4, PAX3, PCDHGA11, PCDHGB2, PCDHGB7, PCSK2, PCSK5, PDZD9, PGK1, PGR, PITX3, PIWIL4, PKP1, PLEKHG7, PLGLB2, PLVAP, PLXNA4, POU3F3, PRDM16, PRG2,
PRG4, PRMT5, PRODH2, PRRT4, PRSS53, PTP4A1, RAX, RNF113B, RNF144B, ROPN1L, SCGN, SCRT2, SELPLG, SERPINB9, SHOX2, SIX6, SKOR2, SLC18A3, SLC22A10, SLC39A5, SLC9C2, SMCO1, SPACA5, SPAG6, SPATA25,
SPATA46, SPINK2, SPINT4, SPMAP1, SPMIP10, SRPK3, ST6GAL2, STARD6, SYNGR4, TAF7L, TAF9B, TAS2R46, TBC1D3L, TBXT, TF, TLDC2, TLR4, TM4SF20, TMEM170B, TMIGD2, TMPPE, TMPRSS12, TMSB15A, TPTE, TRIM46,
TRIM74, TRPM8, TSPAN1, TTC22, UCN3, UGT2B17, UNC45B, UPK3BL2, URAD, VCX3A, VN1R5, XCL1, XK, ZMYM6, ZMYND10, ZNF446, ZNF556, ZNF641, ZNF683, ZNF713, ZNF98
